# THZ-2-98-01

Organism: Homo sapiens
Source: Enrichr library LINCS L1000 Chem Pert Consensus Sigs
Set type: genes differentially expressed after treatment with a drug or compound
Resource: https://maayanlab.cloud/sigcom-lincs/#/Download

Up-regulated or higher (243):
ABCE1, ABCF1, ABCF2, ADM, ADO, ADORA2B, AGT, AHNAK, AMD1, ANP32E, ARL4C, ARPC5L, BASP1, BCS1L, BOP1, BYSL, CA12, CA2, CAD, CAPN15, CAPN2, CBS, CCDC86, CCNE1, CCNE2,
CDC20, CDC25A, CDC25B, CDC6, CDC7, CDCP1, CDR2L, CELSR1, CEP55, CHI3L1, CHST2, CNOT3, CPSF7, CS, CSK, CTPS1, CYP1B1, DDIT4, DDX21, DDX39A, DDX56, DENND4B, DESI1, DGCR8, DHX30,
DKC1, DNAJA3, DNAJC11, DONSON, DPP4, DUSP7, EIF3B, EMP3, ENO2, ENTR1, EREG, ESPL1, EXOSC4, F12, F3, FAM86B1, FASTKD1, FEN1, FGFR3, FGR, FOSL1, FOXM1, FSCN1, GAL, GGT1,
GOLGA8A, GRWD1, GSDME, GSTP1, GTSE1, HDDC2, HIC2, HLA-DOB, HRAS, HS2ST1, HSPA14, ID1, IER3, IFRD2, IGFBP2, IMP4, IPO13, IPO5, IPO9, IRAK1, IRAK3, JMJD6, KANK1, KCNN4, KIF18B,
KLK10, KLK11, LAMB3, LAMC2, LGALS1, LGALS2, LIF, LMNB1, LMNB2, LRFN4, LRP8, MALL, MCM10, MET, MEX3D, MMP12, MMP7, MRGBP, MRPL12, MRPS12, MRPS2, MRPS7, MYBL1, MYBL2, NACC2,
NAT10, NIP7, NOC3L, NOP16, NOP2, NPM3, NUP62, NUP85, NXT1, OSBPL3, OXA1L, PAXBP1, PCBP4, PDCD11, PDGFRA, PDSS1, PFKP, PGAM1, PHLDA1, PHLDA2, PIEZO1, PILRB, PITX1, PKM, PKP3,
PLAGL2, PMM2, PNN, POLRMT, POP1, PPIF, PPP1R14B, PPRC1, PRKD3, PRMT1, PRPF4, PRR7, PSME3, PTGS2, PUM3, PUS1, PWP2, RAD9A, RANBP1, RAP2C, RBM14, RFC2, RPL10, RPS6KA4, RRP1B,
RRP8, RRP9, RRS1, RUFY3, S100A2, S100A8, SCD5, SDC1, SEMA3C, SERPINA1, SETD5, SF1, SF3B4, SFTPB, SLC12A8, SLC20A1, SLC25A32, SLC35F2, SLC3A1, SLC7A1, SLC7A5, SMAD7, SOD2, SPEN, SRM,
SRRM2, SRRT, SRSF7, SS18L1, SSRP1, ST3GAL5, STC1, STRN4, STX1A, SULT1C2, SUV39H1, TARDBP, TFEB, TGFB1, THAP12, THOP1, TIMCC, TIMM9, TMEM158, TNFAIP2, TNFRSF21, TNIK, TOR3A, TRIB3, TRMT1,
TSPYL5, TUBA4A, TUBB6, TUBG1, UAP1L1, UBE2G2, UBE2S, USP7, VEGFA, WDR3, WDR43, WDR74, YTHDF1, ZFP36L2, ZNF202, ZNF512B, ZNF586, ZNF692

Down-regulated or lower (243):
ABCG1, ADGRG2, ADGRG6, ADIRF, AGR2, AKR7A2, ALDH6A1, ANKRA2, APOD, ARHGAP29, ARID5B, ATF3, ATP1A2, BBX, BEX1, BNIP3L, BRD8, BTG1, CAP2, CBR3, CCDC28A, CCN2, CCNG2, CD36, CD59,
CD9, CDIPT, CDKN1B, CFD, CHGB, CHIC2, CHMP5, CHRDL1, CITED2, CLDN5, CLU, COBL, COQ8A, COX7A1, CRIP2, CRIPT, CRYAB, CSRP2, CTBS, CTH, CTSF, CXCL13, CYFIP2, CYP4B1, DAAM1,
DEPP1, DES, DLK1, DNAJB4, DNAJB9, DNAJC12, DPYSL2, DYNLRB1, EAPP, EFCAB11, EFHD1, EFNA1, EIF1AY, ENPP1, ENPP4, F2RL1, F8, FAM8A1, FAR2, FBN2, FDFT1, FOS, FXYD3, GABARAPL1, GABARAPL2,
GADD45B, GALC, GGH, GLRX, GOLT1B, GPR137B, GRN, GSTM3, GULP1, HBP1, HECA, HERC5, HERPUD1, HMG20B, HSD17B11, HSPA1A, HSPA2, IFI27, IFI35, IFI44L, IFI6, IFIT1, IFIT2, IFIT3, IFITM1,
IGF1R, IL6ST, IRF7, IRS2, ISG15, ISG20, ITM2A, JMJD1C, JUND, KAT6B, KDM3A, KLF2, KLF6, KLF9, KLHDC2, KLHL24, LANCL1, LBH, LDOC1, LMBRD1, LMCD1, LXN, LZTFL1, MAGED2, MAP1LC3B,
MAT2B, MATN2, MBNL2, MCAM, MGST3, MLF1, MT1E, MT1F, MT1G, MT1H, MT1HL1, MT1M, MT1X, MT2A, MX1, MX2, MXI1, MYL12B, MYLIP, MYO6, NAP1L2, NBR1, NEBL, NEDD9, NEK7,
NELL2, NMRK1, NPTX2, NR1D2, NR4A2, NTS, NXT2, OAS1, OAS2, OAT, ORAI3, OSTF1, PAPSS2, PBX1, PCNA, PDCD4, PEG3, PEX11A, PIK3IP1, PINK1, PJA2, PLA2G2A, PLA2G4C, PLAAT3, PLCB4,
PLSCR4, PNRC1, PRAF2, PRKAR2B, PRUNE2, RAB11FIP1, RAMP1, RARRES1, RB1CC1, RGS5, RHOB, RNF103, RPS27L, RPS4Y1, RPS6KA5, RRAS, RSAD2, S100P, SARAF, SAT1, SCGB2A2, SCNN1A, SDCBP, SELENBP1, SELENOP,
SERINC1, SERPING1, SKP1, SLC12A2, SLC38A2, SORBS1, SP110, SPARC, STOM, STX7, SYBU, SYNM, SYT1, TBC1D15, TENT5A, TFPI, TGFBR3, TGIF1, THBS4, TMEM140, TMEM230, TMEM47, TMEM50A, TMEM59, TMT1A,
TNFSF10, TOB1, TRIM22, TRIM38, TSC22D3, TSPAN13, TST, TUBA1A, TXNIP, UBE2B, VPS4B, WASL, WDR45, WDTC1, WIPI1, YPEL5, ZBTB16, ZMYND8
